GABPA (DataSet_01_190)
Homo sapiens, KnockTF

Method: differential expression after knockdown or knockout of a transcription factor or cofactor; direction is not given

Most changed genes, in the source's order (500):
JADE3, GBA3, GABPB1, NR3C2, LRTOMT, DNM2, GADD45A, CXXC5, WDR37, RLN2, FGGY, LOC285074, AFMID, TTC8, PSMD13, EIF4E3, EXOC4, PXYLP1, COX15, DET1, WHR1, ATOH7, ADCY6, CERT1, ALG14,
RAB4B, TRMT10B, RABL2B, CHD6, IFT54, RANBP3L, DEPTOR, HYOU1, GLS2, LOC729852, CLN3, ITGB2, TNC, VRK3, CD82, CTH, GTPBP8, NSFL1C, ZC2HC1C, RETREG1, DNAJC12, LARP4, LRCH4, CCNG2, PSEN2,
HBP1, TFIP11, TMEM185A, DDX19A, MBIP, ZBTB25, INTS11, HLA-F, WDR20, PTGFR, IFT52, LINC00161, NUAK1, KLHL8, AVL9, IQCK, CCNE1, SPAG9, ILKAP, CAPRIN2, TAF13, OAT, ARID4B, GK, BIVM,
MED24, DENND5A, FHIP2B, TPST2, MFSD6, REV1, GFPT1, UBE2W, ACOT11, FAM3C, PFKFB2, ANKRD29, CANX, SERF1A, OSCP1, PASK, ASB8, HEMK2, MAP4K5, PRCC, CYB561D1, ZNF75D, GEMIN8, RPS6KC1, POLR3A,
GPHRB, PRPF38A, NUFIP2, MRPL52, JMJD1C, KLC1, ZNF568, TMEM45A, BIRC2, SNRK, NTAN1, CRY1, PTP4A1, SSBP3, ARSA, TTC32, HSD11B1L, TTC9C, MTMR2, SLC15A4, TFDP2, FNDC3B, KCNRG, STAG1, MAN1A2,
GRN, ALDH5A1, NDRG2, HLA-H, DBNDD2, HEATR5B, SASH1, SLC71A2, SFT2D2, DHODH, PRKX, PREPL, ANKRD10, UPF3A, PPID, MRPL57, DNAJC30, GPAM, CCDC28B, DPP3, KANSL1, IL6R, ALG2, ABI1, CATSPER2P1,
STOX1, CCDC121, PLLP, FYTTD1, CCNYL1, CTDSPL2, TP53BP2, KCTD6, CTSB, LDHD, CSNK2A3, GCDH, SLTM, DOP1B, PFKFB3, ZXDC, DIP2B, INTS6, SLC37A3, TUT4, LIAS, EFNA4, WDR45, GPHN, NPEPPS,
ATRIP, RBBP4, SLC25A40, ZMYM5, CTBS, ZHX2, HGSNAT, ERLIN2, ABCB9, OCRL, DMTF1, DNAL1, MAP2K4, ERCC1, RFC1, NCKAP1, TARBP2, FAM133B, LINC01011, TFAP2C, PLS1, HABP4, ZNF669, DDX19B, MNS1,
RAI1, TTPAL, ATOSA, DTWD2, ATG16L1, RALGAPA1, AGPAT2, SLC71A1, SPINT1, ZNF580, CNNM3, DCUN1D4, CDC42SE1, ST3GAL5, PPFIA1, OTUD1, GFM2, TMEM70, AP1G1, DEF8, POFUT2, AMMECR1, SENP5, TIA1, GNL3L,
USP13, STAT3, SLC30A1, SNAP47, TBC1D9B, UNC93B1, TMTC3, UBE2H, IL10RB, CRBN, INTS4, ENTPD6, NOP14, RHBDD1, HTRA2, NME2, BIN1, S100PBP, LOC728640, ASAP2, ALKBH1, TOMM40L, SPATS2, ATXN1, MOSPD3,
DAAM1, ATMIN, ANKRD16, MED27, PARP9, LMNA, BAG6, POLR1H, SEH1L, NOAZFP, BMPR2, PLEKHA1, LRBA, ZNF627, DCBLD2, TP53INP1, DDX17, HPS1, XRCC2, FER1L4, PHF2, CPT1A, BRD7, PINX1, RNF4,
CD99L2, RBM12, PIGH, MID1IP1, MLXIPL, DLEU1, OSBPL5, CHD4, SLK, LCOR, AP5M1, SNRNP27, CD59, TUBB6, ALDH1B1, BRI3BP, DFFA, BAZ1A, PNISR, MAPK9, SIGIRR, PARD6A, CSRNP2, HAUS8, ECD,
RAMP2, TNFSF4, SLC39A6, ZBTB4, ZNF106, ENO3, MPZL1, NTAQ1, ING2, NR2C2, STOM, KIF3B, MCL1, DNAJC10, NUDT6, PPP4R1, ACYP2, RPP38, SRA1, SYAP1, STX6, LRP8, PEDS1, HSCB, SCRN3,
NAMPT, STAT1, COL4A5, TSC22D2, PGM3, CEP44, PRDM10, LCN12, SPCS3, BCL7B, CNPY3, TMTC4, LEMD3, DSTYK, TBC1D20, SQLE, ID2, DHDDS, SLAIN1, ZFAND6, LRRC8E, WDR44, CCNC, SGK1, TSLIG1,
SHANK3, ZNF232, FASTKD3, XRN2, CTU2, TMEM185B, NUP42, GRB2, CEP78, PLS3, UTP14A, KRT18, NT5C3A, TRIM33, SLC35E1, ANKRD22, NBL1, ZNF318, CLK2, PPP1CB, DDX51, MED8, SGO1, CLIC4, ZNF688,
DPH3, MPST, BAD, NMD3, IRF2BP2, CCPG1, UBR5, DBR1, RBMX2, NOL3, FKBP14, GPBP1, CHRNA5, ARHGAP12, DIAPH1, MSMO1, DHX34, NUMA1, COMMD10, AP2B1, MAEA, CHDH, NPIPA1, MAPKAPK5, BABAM2,
PUS3, CDIPT, APIP, ERMAP, PPP2R3C, PDS5B, ISY1, OTUD6B, USF1, RYK, APPBP2, SNAP23, RAB11FIP2, GSTT2, MAP7, VPS8, YME1L1, ACOT9, EZH2, CLDN8, TICAM1, FBXL6, KIF23, SIRT2, ZMYM2,
ADSS2, PKP4, PHF19, CLIP1, KLHL12, TOP1MT, PGP, ANKRA2, NRP1, HPR, SNAPC1, ATP2C1, GTF2IP1, N4BP2, CSNK2A1, IL2RA, SCNM1, APLP2, CPNE1, BNIP3L, ASS1, THUMPD1, SPC25, SERPINI1, RNF216,
RNF126, PARP2, LOC730101, MXRA8, THOC2, ESS2, PDCD4, AGFG2, AUP1, CD58, NXF1, ZNF251, MTRF1L, AASDHPPT, ANG, ARPP19, CDKN1B, G3BP1, ICMT, RRAS2, CLDND1, PCBD2, CKAP2, MED7, RNF146,
MPZL2, DDHD2, CCDC25, SNHG7, ERICH1, NEK2, SKAP2, BTBD1, CTNNAL1, HNRNPH2, THNSL1, LARP7, LETMD1, NUDT15, DHRS11, ZFYVE16, MTMR1, SMARCA5, UBL7, ZDHHC6, SGF29, PPARD, SASS6, MND1, FAHD2A
